Gene set: LJP005 BT20 24H-AZD-6482-10
Species: Homo sapiens
Database: Enrichr library LINCS L1000 Chem Pert
Set type: genes differentially expressed after treatment with a drug or compound
Resource: https://clue.io/

Up-regulated or higher (95):
- ELF1 (E74 like ETS transcription factor 1)
- BIRC3 (baculoviral IAP repeat containing 3)
- AZGP1 (alpha-2-glycoprotein 1, zinc-binding)
- H1-2 (H1.2 linker histone, cluster member)
- GSDMB (gasdermin B)
- RBM47 (RNA binding motif protein 47)
- FKBP1B (FKBP prolyl isomerase 1B)
- RTN2 (reticulon 2)
- NAV2 (neuron navigator 2)
- KLHL24 (kelch like family member 24)
- SOS2 (SOS Ras/Rho guanine nucleotide exchange factor 2)
- CFB (complement factor B)
- RALGDS (ral guanine nucleotide dissociation stimulator)
- SOD2 (superoxide dismutase 2)
- BIK (BCL2 interacting killer)
- CAMK2N1 (calcium/calmodulin dependent protein kinase II inhibitor 1)
- TMEM123 (transmembrane protein 123)
- MT1HL1 (metallothionein 1H like 1)
- PIK3IP1 (phosphoinositide-3-kinase interacting protein 1)
- SELENOP (selenoprotein P)
- CDK19 (cyclin dependent kinase 19)
- TRIM22 (tripartite motif containing 22)
- SLC38A2 (solute carrier family 38 member 2)
- ERBB4 (erb-b2 receptor tyrosine kinase 4)
- YPEL5 (yippee like 5)
- PLCB1 (phospholipase C beta 1)
- WDTC1 (WD and tetratricopeptide repeats 1)
- TANK (TRAF family member associated NFKB activator)
- RAMP1 (receptor activity modifying protein 1)
- PLAT (plasminogen activator, tissue type)
- TRIB2 (tribbles pseudokinase 2)
- TFPI (tissue factor pathway inhibitor)
- GRN (granulin precursor)
- TAX1BP1 (Tax1 binding protein 1)
- SMPDL3A (sphingomyelin phosphodiesterase acid like 3A)
- ABHD4 (abhydrolase domain containing 4, N-acyl phospholipase B)
- GABARAPL2 (GABA type A receptor associated protein like 2)
- ANKRD36B (ankyrin repeat domain 36B)
- TNFSF10 (TNF superfamily member 10)
- ANKRD10 (ankyrin repeat domain 10)
- OXTR (oxytocin receptor)
- ADD3 (adducin 3)
- MT1E (metallothionein 1E)
- BCL6 (BCL6 transcription repressor)
- SLC31A2 (solute carrier family 31 member 2)
- HSD17B11 (hydroxysteroid 17-beta dehydrogenase 11)
- MT1F (metallothionein 1F)
- EFNA1 (ephrin A1)
- CD55 (CD55 molecule (Cromer blood group))
- CITED2 (Cbp/p300 interacting transactivator with ED-rich tail 2)
- IFNGR1 (interferon gamma receptor 1)
- AHR (aryl hydrocarbon receptor)
- MT1H (metallothionein 1H)
- RNF103 (ring finger protein 103)
- APOD (apolipoprotein D)
- ERBB3 (erb-b2 receptor tyrosine kinase 3)
- CYTH1 (cytohesin 1)
- MYO6 (myosin VI)
- IFI16 (interferon gamma inducible protein 16)
- ST6GALNAC2 (ST6 N-acetylgalactosaminide alpha-2,6-sialyltransferase 2)
- PSMB10 (proteasome 20S subunit beta 10)
- HBP1 (HMG-box transcription factor 1)
- CCNG2 (cyclin G2)
- GLUL (glutamate-ammonia ligase)
- HMOX1 (heme oxygenase 1)
- MLPH (melanophilin)
- HLA-E (major histocompatibility complex, class I, E)
- GCC2 (GRIP and coiled-coil domain containing 2)
- TMT1A (thiol methyltransferase 1A)
- HECA (HECA ribonucleoprotein granule regulator)
- MXI1 (MAX interactor 1, dimerization protein)
- SMAD3 (SMAD family member 3)
- NBR1 (NBR1 autophagy cargo receptor)
- ENPP2 (ectonucleotide pyrophosphatase/phosphodiesterase 2)
- DEPP1 (DEPP autophagy regulator 1)
- TMEM59 (transmembrane protein 59)
- SAT1 (spermidine/spermine N1-acetyltransferase 1)
- PLAAT4 (phospholipase A and acyltransferase 4)
- TMBIM6 (transmembrane BAX inhibitor motif containing 6)
- EPS8 (EGFR pathway substrate 8, signaling adaptor)
- TSC22D3 (TSC22 domain family member 3)
- KLHDC2 (kelch domain containing 2)
- SGK1 (serum/glucocorticoid regulated kinase 1)
- TMEM50A (transmembrane protein 50A)
- H2BC5 (H2B clustered histone 5)
- PIK3CA (phosphatidylinositol-4,5-bisphosphate 3-kinase catalytic subunit alpha)
- GPR137B (G protein-coupled receptor 137B)
- LGALS8 (galectin 8)
- MT1X (metallothionein 1X)
- H2AC6 (H2A clustered histone 6)
- MTSS1 (MTSS I-BAR domain containing 1)
- MT1G (metallothionein 1G)
- RGL1 (ral guanine nucleotide dissociation stimulator like 1)
- SOX4 (SRY-box transcription factor 4)
- CD59 (CD59 molecule (CD59 blood group))

Down-regulated or lower (57):
TPM1 ATP1B1 CAVIN1 CHCHD3 NRN1 GINS2 SLC2A4RG HSPA8 ODC1 MMP12 FLNA HSPD1 ACTC1 PLA2G2A MCM10 PAICS ZWINT LIPG MCM3 CENPU MCM2 MICAL2 SLC1A4 BNIP3 MALL
TYMS PCOLCE2 DTL DLK1 CDK4 PLN CDC45 NME4 IMPA2 CD36 MCM6 NOLC1 LMNB2 MYBL2 FOSL1 G0S2 TRIP13 CDC25A ID1 CDC6 LRP8 NPM1 SFN CSE1L PPARG
IL13RA2 PLOD2 TLCD3A MCM5 FEN1 RANBP1 PYCR1
